# Pro-Angiogenic Ginsenoside Rh1 Leakage GSE116121 5

Organism: Homo sapiens
Source: Enrichr library RNAseq Automatic GEO Signatures Human
Set type: genes differentially expressed between conditions of a GEO RNA-seq study

Up-regulated or higher (250):
ABL2, AC004951.5, AC012513.4, AC027682.1, AC069368.3, AC112198.1, AC254944.1, ACE, ACSBG1, ACTA2, ADAMTS1, ADAMTS18, ADAMTS9, ADAP2, AGMAT, AIPL1, ALOX12P2, ANGPT4, AOPEP, AP000304.12, AP000580.1, ARMCX7P, ATAT1, BCL6, BMP2,
BRD9, CBX5P1, CCL2, CD163L1, CD99P1, CDC20B, CDSN, CEMIP2, CFAP43, CHURC1-FNTB, CITED2, CKMT2, CLDN14, CLDN20, CNST, CPSF1P1, CPSF4, CSF2RB, CTBP2P8, CTC-435M10.3, CTD-2206N4.4, CTD-2207O23.3, CTSV, CXCL5, CYP2C9,
DGKD, DHDDS, DLC1, DOCK2, DUXAP9, ETAA1, ETF1P2, F3, FAM187A, FAM86B3P, FBXO32, FDPSP7, FILIP1L, FOXO3B, FST, GAD2, GAPDHP60, GCDH, GEM, GLMP, GLYCTK, GNL3LP1, GOLGA8R, GPR75-ASB3, GRAMD1B,
GVQW1, H2AC19, H3P6, HAS3, HCG27, HECW2, HFM1, HIVEP2, HLX, HNRNPA1P59, HSPD1P11, IFIT3, IL15RA, IL5RA, ILKAP, INHBA, JMJD1C, KBTBD8, KCNJ2, KIAA0513, KLF5, KLHL21, LDHAL6B, LOC102724560, LRRC37A15P,
MAP1S, MEF2C, MEF2D, MFSD12, MIP, MMACHC, MRNIP, MRPS31P5, MSTO1, MTCYBP32, MUC5B, NAB2, NBEA, NEDD9, NFIL3, NKD1, NMUR1, NOS1AP, NPDC1, NPIPA8, NR4A3, ODCP, OR2BH1P, OXCT2P1, PADI4,
PATE4, PDE10A, PDE7B, PDLIM1P4, PGAM1P5, PHC1P1, PHLDB1, PIGF, PIK3R1, PLA2G4E, PLEKHS1, PMS2P9, PPIEL, PPRC1, PRH1-PRR4, PRKXP1, PTGS2, RAB3A, RAB43, RASA4B, RBM14-RBM4, RCAN1, REC8, RGR, RHOF,
RIMBP3B, RMDN2, RNASEK-C17orf49, RP1-272E8.1, RP11-1212A22.4, RP11-1348G14.1, RP11-1365D11.1, RP11-212D19.5, RP11-44D5.1, RP11-468E2.1, RP11-475E11.2, RP11-47I22.4, RP11-55J15.2, RP11-56B16.1, RP11-617J18.1, RP11-61L23.2, RP11-635N19.2, RP11-697N18.3, RP11-731D1.1, RP11-815J4.6, RP11-903H12.5, RP11-974F13.1, RP11-974F13.5, RP3-337H4.6, RP4-814D15.1,
RP4-814D15.2, RP5-966M1.4, RPL12P1, RPL32P3, RPL35P6, RPS10-NUDT3, RPS15AP10, RPS16P5, RPS20P15, RPSA2, RPUSD1, RTEL1-TNFRSF6B, RUNX1, S1PR1, SDR39U1, SETP6, SH3GL1P1, SH3PXD2A, SHLD3, SKIDA1, SLC16A12, SLC25A39P1, SLC27A1, SLC2A14, SLC2A3,
SLC2A4, SLC2A5, SLC4A7, SLC7A5, SLX1A, SMN1, SNRNP35, SOX17, SPDYE6, SPIB, SPRYD4, SSH1, ST3GAL6, STC1, SULT1A2, TATDN2P2, TBL2, TCEA1P2, TECRP1, TEPSIN, THNSL2, TMEM14EP, TMEM259, TMEM88, TMPRSS4,
TNFAIP3, TRIB1, TRIM26, TVP23C, UTP25, VEGFC, VGLL3, XXBAC-B562F10.11, XXBAC-BPG246D15.9, YJU2, ZBTB7C, ZC3H12C, ZFP42, ZFP91-CNTF, ZNF175, ZNF20, ZNF23, ZNF317, ZNF500, ZNF524, ZNF551, ZNF697, ZNG1F, ZP2, ZXDA

Down-regulated or lower (250):
AC006486.9, AC012314.1, AC012314.2, AC012314.3, AC012314.4, AC012314.5, AC012314.6, AC138969.4, AC240274.1, ADCY1, AHDC1, AL513412.1, ANKRD1, ANKRD20A1, ANKRD33B, ANKRD37, ANO8, APAF1, APH1B, ARHGEF2, ARID3A, ARID4A, ARL2-SNX15, AS3MT, ASTE1,
ATG9B, ATP8A2P2, BCORL1, BEND7, BMPR1A, BMS1P11, BRWD1, BTG2, C18orf54, C21orf91, CAVIN2, CCDC93, CCL14, CDK8, CDRT4, CENPS-CORT, CEP350, CEP97, CH507-42P11.8, CKS2, CLEC2B, CMB9-22P13.1, CNNM3, COCH, CPEB2,
CPEB3, CRMP1, CSF3, CTD-3214H19.4, CTDSPL, CUZD1, DCUN1D4, DDIT4, DDX11L1, DIP2A, DLL4, DNAJB1, DNAJB4, DUSP1, EDN1, EFNA1, ELL3, EPHA1, EPHA2, EPOP, FAM124B, FAM227B, FAM43A, FLRT2, FNBP1L,
FOSB, FOXO3, GADD45B, GCOM1, GCSHP5, GDF15, GDPD2, GID4, GIMAP6, GIMAP8, GIPC2, GOLGA6L10, GOLPH3L, GPR161, GPR17, H3C3, HCFC2, HES1, HIC1, HMGB1P10, HOMEZ, HSPE1, ID1, ID3, IER2,
IER3, INPP4B, INPP5D, INSIG2, ISY1-RAB43, ITGA9, JMY, JUN, JUNB, KAT2B, KATNAL1, KCNH3, KCNRG, KIT, KLF10, KLF4, KMT2A, KRCC1, LDLR, LDLRAD2, LHFPL2, LNPK, LNX2, LOXL4, LSM12P1,
LYPD6, LYST, MALSU1, MAP3K1, MBOAT1, MDFIC, MDM2, MED21, MEX3A, MGAT4A, MINDY2, MTCL2, MUC6, MYBL1, MYLK2, MZT1, NBEAL1, NBPF10, NBPF19, NCK1, NFAT5, NIPA1, NPAP1P3, NR4A1, NUDCD2,
OBI1, PAX6, PCDH9, PDK4, PEX5L, PGF, PHF13, PHF23, PHLPP2, PIK3IP1, PIM3, PLD4, PLEKHA8, PLEKHO2, PLXNB2, PLXNC1, PPM1D, QRICH2, RAB30, RALGPS2, RASL10A, RC3H2, RESF1, RHOB, RNF144B,
RNF217, RP11-192N10.2, RP11-216N14.5, RP11-611O2.3, RP11-618P13.1, RP11-717K11.2, RP11-761N21.2, RP11-849F2.7, RPL13AP5, RPL36A-HNRNPH2, RPL3P4, RPS29, RPS4XP6, RSBN1, RTEL1, SANBR, SCAMP1, SEC16B, SH2D5, SH3TC1, SHE, SHOC1, SIMC1, SKIL, SLC39A6,
SLC5A2, SMARCA1, SMLR1, SNAI1, SNN, SNX16, SOCS3, SOCS5, SORCS2, SOX18, SOX7, SPAG1, SPSB1, SRGAP2B, STK38, STMN3, SYNJ1, THOC7, THSD1, TMCC1, TMEM170B, TMEM184A, TMOD1, TNFRSF25, TOB1,
TOB2, TRIM32, TRIP11, TSC22D3, TTBK2, UBN2, UBTD2, ULK2, VPS50, WDR47, WNT9A, ZBTB1, ZBTB18, ZBTB9, ZCCHC10, ZDHHC21, ZFP36L1, ZMYM2, ZNF44, ZNF449, ZNF607, ZNF623, ZNF625-ZNF20, ZNF836, ZSCAN31

Study: GSE116121
